# Glycyrrhizic acid_SNU-1

Organism: Homo sapiens
Source: Harmonizome dataset Tahoe Therapeutics Tahoe 100M Perturbation Atlas
Set type: drug perturbation
Association: gene-drug perturbation associations by differential expression of gene following drug perturbation
Measurement: gene expression by RNA-seq

Glycyrrhizic acid perturbation in SNU-1 cell line (Tahoe Therapeutics)

Increased expression (100):
EEF1G, FLNB, ECT2, CCNL1, EEF2, ZNF292, PGK1, CITED2, NBAS, PKM, ADAM10, PPP2R2A, RBPJ, GOLGA4, NAMPT, NUP58, ERO1A, P4HB, RTN4, NFAT5, ELOVL5, UBE2D3, B2M, LOC112694756, PHLDA1,
TMEM41B, HMGA1, BIRC6, WAC, ADAM9, PDIA3, SHC1, RBM39, SBF2, GSK3B, CNOT6L, GBE1, ZCCHC7, PICALM, BNIP3, SREBF2, PTK2, CAMTA1, PPP3CA, WDR43, LPP, FXR1, FNDC3B, YAP1, MON2,
PUM2, CNOT1, MT2A, CRIM1, PYGB, NAV2, PTBP2, YEATS2, LDHA, KDM6A, SEC31A, KMT2E, COG5, ZNF207, TENT4A, SRRM2, TBL1XR1, SFPQ, PSME4, SRPK2, BRWD1, ARID2, FOXJ3, UBA6, RBM33,
NONO, TRIM25, HMGCS1, ZMYM2, CD47, TMEM39A, SPAG9, IMMP2L, TFG, ARID4B, RHBDD1, PCBP2, SPRED2, TRA2B, POTEF, HIVEP2, MSI2, ATXN2L, SLMAP, DYRK1A, SETD5, SMG1, MLLT10, PTEN, ZNF644

Decreased expression (100):
PTMA, TPT1, AHNAK, TMSB4X, RPS8, BMP10, B3GALT1, RPL31, PDE4B, VCL, RPS6, ARL4C, RBMS3, FOXP1, CPED1, RPS3, GAPDH, RPLP1, ANXA1, CALM2, CCND1, RPL26, RPL19, RPL35A, HSPA5,
HSP90AB1, RPL12, HSP90AA1, RPS12, IFI16, RPL7A, RSL1D1, EZR, TMSB10, NFE2L2, KPNB1, RPL5, FTL, TM4SF1, PDE4D, NPM1, RPL32, RPL37A, MINDY2, NAP1L1, RPS27A, HSPB1, ZMYND8, RPS17, EFNA5,
RPS24, RPL34, GALNT5, S100A10, RPLP2, CALM1, ALDH1A2, YWHAB, GLI2, TNFRSF11B, RPS25, TAS2R14, MYO5C, HSP90B1, NBEA, SSBP2, GPATCH8, HSPH1, SP100, EBNA1BP2, RPS16, ALDH3A2, TPM4, PDE7B, GLI3,
SLC1A3, LOC102724023, S100A4, CAMKMT, RPL14, RPS23, DNAJA1, TJP1, CYB5B, RPS4Y1, ZBTB38, SEMA3A, SYNE2, MYL12B, RPL18, EEF1D, EIF4G3, ZNF438, CLIP1, RPL36A, CANX, RPS14, UNC13A, CCNI, STAU1
